# CDC26

Organism: Homo sapiens
Source: Harmonizome dataset CM4AI KOLF21J CRISPRi Gene Perturbation Atlas
Set type: gene perturbation
Association: gene-gene perturbation associations by differential expression of gene A following perturbation of gene B
Measurement: gene expression by RNA-seq

cell division cycle 26. The protein encoded by this gene is highly similar to Saccharomyces cerevisiae Cdc26, a component of cell cycle anaphase-promoting complex (APC). APC is composed of a group of highly conserved proteins and functions as a cell cycle-regulated ubiquitin-protein ligase. APC thus is responsible for the cell cycle regulated proteolysis of various proteins. [provided by RefSeq, Jul 2008] (NCBI Entrez Gene Database, 246184)

Increased expression (489):
CSGALNACT2 PDZD7 SLC10A7 EPHB6 ZSCAN12 WDR47 P4HA2 ZNF543 FDXR NKD2 TOP2B IQCE SOCS3 SCRN3 COL8A2 BMPER RABL2A SLC48A1 DYRK4 ZNF449 RNF139 CCL2 ATG4D TP53I13 GMPPA
ADGRB2 CNTNAP3B ZP3 TTYH2 KCNC1 TMEM240 KCNK10 SYBU PRNP TMPRSS11A ABCA13 CELSR3 OGDHL JMJD8 CCM2L ZNF250 NIPSNAP3A ZNF773 ACSF2 GALC DNAH17 CUEDC1 TNK2 CDR2L ZBTB18
MYOZ3 TOR4A SLC36A1 LPAR1 WHR1 TSPOAP1 ZC3H12C SMCR8 BOC RNF207 ERF TMEM74 NID2 MAGEL2 PEX11G RTN1 HLA-DOA GLP1R NUDT13 SMC1B WDR55 RCCD1 MRI1 GPC6 CEP63
PIEZO2 ATG12 SGK3 TAFA2 PMPCA MBLAC2 FSIP1 ADGRE2 HSPA4L A2M PEX19 SLC25A22 TBCD SLC19A3 PARP12 THNSL1 KLHL21 SRSF12 NBPF9 NUP42 KLHDC7A PEX10 BEX5 HVCN1 JMJD6
INTS6L UTF1 ZNF75D CFAP96 ASGR1 ANGEL2 KPNA4 MRPS23 PSD3 CMYA5 LACC1 YOD1 PALD1 SLX1A IL17RE MAGEA4 PCDHB3 SMAP2 CHGA NEK11 HNRNPA1L2 BBS12 LIN37 CSMD3 PTGER3
CACNA1E SCN2B SEMA6D LRRTM2 LRRTM1 BAAT SYCP3 PTGES ANKRD24 ADAMTSL2 PROB1 THRAP3 DEGS2 KCNB1 BOLA2B TNFAIP3 ZBTB40 USF1 NCF2 PNMA3 HYAL3 FBXO4 PAX5 PKD1L1 VAMP4
SLC39A4 FBXO6 SOX10 SARDH CPT1B CA7 MED18 ELMO3 ELMO2 FGFR3 PPP1R1C DUSP15 NPY5R SNAP25 FSD2 FBXO8 SLC5A11 CASP9 PPM1J CD70 FASTKD2 ZNF443 TMEM196 ASB8 PROC
SDCBP2 VASN BLM PPP1R17 TMPRSS5 TEX264 ABCA9 GINS1 CP RING1 COPE WNT9B PCDHGC3 FBXO24 ZBTB22 UBE2QL1 PILRA DPCD ANO1 ELOVL2 MARCHF10 CRACDL ECRG4 ERFE ITPRID1
H4C9 DHFR2 SHISAL2A H2BC8 VMA22 SPMIP5 TRAPPC14 GPRASP3 ELOVL3 ZNF224 ADGRG5 CLDN14 USP6 ZNF74 CIAO3 EEF1AKMT1 INAVA TEPSIN ABITRAM SPMIP4 SCART1 GLS2 MAP3K6 TCP11L2 KRTDAP
TMEM59L ZNF174 DDX47 RBM34 CAPN13 ACHE MAP1LC3C ARL5C ZNF582 MYBL1 NUAK2 SLC6A4 PDE6G CD7 GTF2IRD2B ENPP4 ENPP3 LDHD PLEKHG6 RNF17 MEI4 TNFSF13B PCDHB10 AKR1E2 PARS2
TLR2 OAF C1QTNF1 C1QTNF4 ADGRB1 OVOL1 ZFP2 DLC1 OPLAH KCNAB1 S1PR3 CLDN1 SNX21 TNFRSF1B FOSL1 FPGT FAR2 LYSMD2 ULBP3 MEX3B TGFBR3L DEPDC7 RGS22 GABRR2 SALL1
ZBED4 ANKRD65 MYPOP ICAM3 EVA1A EVA1B NAALADL1 ZDHHC11B ULK3 SV2B JAKMIP1 ZNF548 HSD17B7 PEBP4 DOCK10 F2RL1 LAIR1 SLC52A1 TMEM201 KDM4D ERMAP MAP3K10 ZNF547 POLD4 ZFAND2A
ACRV1 KIAA0513 C8orf58 DFFB KEL PLEKHS1 TMEM150B ZNF470 SULT2B1 HCAR1 ANKRD62 PLSCR2 ARHGAP24 RBFOX1 SLFNL1 NXNL2 DDX60 NLRC3 SLC13A4 SLC13A5 ERICH5 CLC NSUN7 ARHGAP20 TMEM53
CCDC27 ART3 KLHL14 ZNF653 NBPF26 FAM204A LOXHD1 PDP1 IFFO1 IFFO2 B4GALNT4 AGER LRRC3 RIN3 MTM1 SIDT1 ZNF112 DLEC1 GOLGA8R LTN1 TAP1 ZNF837 CCDC78 UNC5C PYY
TM4SF18 EPHA3 ARL9 ZCCHC18 ITGA3 TEKT2 INO80 KANSL1L MAPK3 SERPINA5 HPSE2 PCDHGA8 PCDHGA6 DRD3 P2RX2 TGFB1I1 TAPBPL SLC4A5 BEAN1 AVIL CHRNA3 CFAP44 KLK8 ZNF841 GTF2A1L
KLK10 PLLP ENTPD2 ZNF674 TRAF6 CSNK2A3 CAND2 NAALAD2 CLCN2 NPTX2 LGALS8 PRDM12 KLHDC8B IL2RB FN1 ASNS STEAP1 ZNF804A DYRK3 RUMY2 GPR78 CYSRT1 TMED10 SMCO2 ST8SIA1
DGKA EXOC8 ZNF764 ZNF154 GPRIN1 FTCD UBA7 LEFTY2 LCN12 SH3RF1 ZNF610 ZNF615 RDH12 WDR5B GNAT2 ZNF454 SERPINF2 BCHE HYDIN COL15A1 FOXJ1 ZNF699 TFR2 DPPA2 CHL1
FAM89B CRIP2 GCC1 PPWD1 CCR10 ARL11 MRFAP1L1 TRPM8 TRPM5 SULT1C2 BCAS1 TICAM2 FES ANKRD7 DNAJB2 LY6G5B CLCNKA ZNF829 RERGL KCNJ13 WDR77 PDGFRA FAM47E AK9 AK1
SLC24A4 TULP2 TIMP4 SLITRK5 STARD10 F13A1 NPAS2 ZNF311 ADAMTS10 PPP1R12B ZNF165 CDYL2 MEIOB SS18L2 FLNC SETD1B FANCD2OS MED1 WNK4 IFI27 PPP1R3D ASAH2B TGM4 SGSH RGPD5
TGM6 SAP25 ENHO FRMD4A STX10 PQBP1 CELF1 USP45 FERMT2 NKAIN1 GPR137C ZBTB44 CDR2 ZDHHC2

Decreased expression (232):
ACBD7, UBOX5, LRP1B, AGPAT2, TOLLIP, PPP1R37, C16orf95, C17orf75, P2RY1, RTN4RL2, PIK3R3, PURA, RASGEF1C, SPATA20, SLC35A2, MUC3A, TARBP2, TSACC, PRR5, SLC12A1, GDAP1L1, AIP, TRAF5, INPPL1, EHBP1L1,
RPS6KA6, CXCL5, NXT2, VAMP1, OCEL1, DCBLD1, MX1, SUSD5, SACK1E, NPR2, DHRS3, EXOC3, CRTC3, CLN6, SLC15A3, NBEAL2, SMN2, OSBPL3, SLC18A2, PAH, LYPD3, FAM20A, MUC12, LYSET, SEMA4G,
SHISA2, SLC4A2, EPB41L4A, RAB22A, LRP5, NPHS1, CLDND2, PSMB8, KIF1B, MZT2A, MTMR1, ZDHHC8, COQ2, B3GNT2, CTH, MAP4K1, PET117, MIER3, CHMP1A, ZNF646, DDAH2, SETD9, MKNK1, TC2N, SLC5A10,
CXCL6, JDP2, COX17, TSPAN31, PJVK, HFM1, GNPTG, CFLAR, GSTA4, CAVIN4, DNAAF11, NSMF, STX12, DUS4L, WDSUB1, IMPDH1, EFNB3, RABL3, WDR75, PYROXD1, HHLA1, BRAT1, SVIP, LETMD1, ISY1,
LENG8, FAM20C, IL1RAPL2, CYB5D1, GPA33, ILRUN, NEBL, DHX16, TULP3, DAB2, EHD1, PODXL2, GPR160, PACC1, ANKRD36B, RBM48, ZNG1E, SULF1, APBA2, GTF3C5, ABTB3, REXO4, ELAPOR2, MRFAP1L2, EHD3,
RMC1, SCGB3A2, HSPA2, PDLIM2, L3MBTL1, MLLT10, SIGIRR, SLC9A1, ZNF16, ABHD12, NR3C1, NR3C2, ZBTB4, CDKL3, ELOVL4, H2AC7, HEATR4, DHX57, POLR1H, BCL2, LIG3, RPL36AL, ABHD8, EXOSC8, PRR5L,
PLOD2, USP31, FGF19, LIMK1, SZT2, ANXA4, EFEMP1, CLPX, ZC3H14, PLAA, EHMT1, MOB2, LIAS, TMEM37, EIF5AL1, PIR, AEBP1, PRIMPOL, DPM3, SERINC2, CTNNA1, PREX1, KHK, STK32B, RASSF4,
BDNF, NEU1, SIRT5, SH3BP5L, RITA1, DRG2, KCNE5, SLC16A4, TBC1D4, ZNF711, HEG1, HYCC2, TNFRSF10D, AGBL5, SLC38A5, HSD11B2, TPRN, TRIB1, TMEM128, TPRG1L, SHOC1, PI4KB, NME6, DOHH, CA11,
MTHFSD, CAMSAP3, FOXO4, SMG8, FAM114A1, KLHL25, GINS3, DRAP1, CIRSR, ZNF594, PCBP4, UCKL1, PCK2, EPHX1, TMEM150A, ZNF134, ORC6, FUCA2, MAK16, SPSB4, EPHB4, KLHL5, RALGAPA1, SLC18B1, SACK1F,
TAMM41, ADA, SAP30L, KANK2, WDR54, SDCBP, ALYREF
